Organism: Homo sapiens
Source: Harmonizome dataset LINCS L1000 CMAP CRISPR Knockout Consensus Signatures
Set type: gene perturbation
Association: gene-gene associations by differential expression of gene A following perturbation of gene B
Measurement: gene expression by L1000 assay

Increased expression (250):
LCN2, SFRP1, CXCL8, TM9SF3, CDH3, PRKAR2B, TFPI2, PEG3, SYNGR3, DEFB1, RARRES1, TCN1, MEIS2, CYP1B1, TNFSF10, PROM1, PTK2, CST3, CNTN1, TESC, SERPINB2, GNAS, PDZK1IP1, LEF1, LXN,
CSRP3, HTRA1, GALC, GABRP, SVIL, ME2, MSMB, SNX10, OAT, NIBAN1, NCAM1, SCD5, SNCA, CTSH, ATF3, RAD23B, SPATS2L, OLFM4, LTF, S100A9, TACSTD2, OPHN1, SLC4A1, TSC22D1, PLAUR,
SAT1, PDGFC, PSAP, DDX11, BEX1, NAMPT, BASP1, CXCL10, ANXA1, IL6ST, GPRC5A, IKBKE, KLK11, COL6A2, CDC42, APOBEC3B, ARPP19, NPY, KRT19, IPO13, TUBB2A, DRC9, PTPRN2, TMEM158, MS4A3,
PLAAT4, DAZAP2, ITGB3, MMP9, HLA-DQA1, AZIN1, SERPINA3, BIK, FXYD3, PRNP, TM4SF4, H2AC25, GAS7, CXCL1, C3, CAPG, CHP1, LAMP5, DNAJC6, ELOVL2, CD3E, CFB, CLINT1, HEXB, RGS10,
NIPSNAP2, CMPK1, KAT2B, H1-10, TYRO3, SNAP25, RAMP1, GALNT3, CILP, IFI16, GYPC, CTSB, TSPYL5, ADCY1, MMP8, EDEM3, GDI2, RIPK2, AKT3, H1-0, CLIC1, FAM3C, MAOA, NMD3, ACP3,
NDUFB5, CA11, PRAME, TMEM231, SLC4A4, KLRB1, VCAN, FCN1, SEC23A, PCP4, MUC5AC, NDFIP1, JAK2, ZNF467, LGALS2, SELL, GNS, SUCLG2, FN1, CD48, IDH2, MSLN, FZD6, CLEC11A, NPTN,
APOL6, SPON2, SRPX2, EFHC2, NBL1, ZFPM2, NCOA4, SPA17, MXRA7, GABBR1, EFNB3, BPIFA1, FAM171A1, CETN2, MLF1, CYB5R4, BLVRB, HHEX, CKS2, ALDH1A1, WFDC2, ABI1, MUC16, APOBEC3G, CD4,
BTG2, CCNI, TUBA1A, SLC25A37, CTBS, COL18A1, PLAT, HLA-DMB, ARPC3, RSL24D1, GNA13, BLNK, MINDY1, MRPL33, MAP1LC3B, CSTA, AP2B1, SCPEP1, DHRS3, KCNJ16, PTGDS, SLC25A14, CD27, DEPTOR, H1-2,
GRAMD1C, ADAMDEC1, SLC2A3, ARID4A, TRIB2, CLDN10, KLK10, CMTM6, PLK2, MAPK10, NME5, NCK1, FCGBP, MAGEH1, NT5E, ELK3, ATP6V1D, SERPINB8, SCAMP1, SELENOW, MRPS16, ARHGAP6, ADH5, COX7A2L, SSX2IP,
CPD, ALDH1A3, ZBTB10, CSF2RB, CANX, CPVL, DHRS9, NPM3, CAPZA2, SMURF2, GPR65, COL5A2, MMP14, AK4, TMBIM1, OGFRL1, TCTN2, IRS2, MEIS1, PDLIM4, COTL1, IL2RG, PDIA3, SHTN1, RAB13

Decreased expression (250):
GAPDH, USP7, CXCL14, FABP4, SCGB2A2, AKR1C3, ADIRF, DNMT3A, AQP3, RBM34, ZDHHC6, COMP, MAP7, GUSBP3, SCGB1D2, CEBPA, NTRK2, ERG, LIMCH1, LCP1, LPCAT1, DSP, AKR1C1, DACH1, PAPSS2,
PPARG, AKR1C2, CD36, SOWAHC, CCN3, GSTT1, GLOD4, AQP1, YTHDF1, ELN, RAB8A, ADGRF5, TIMP3, MBD1, SCUBE2, SEPTIN10, SEMA6A, ZNF91, NDNF, EMP2, CGA, ACTA1, CDR2, MMP2, SNX11,
TAGLN, ACKR3, CYFIP2, HIP1, KRT20, NPIPB3, PUF60, PDGFD, SLIT2, PRPF3, CLEC3B, PCK1, GAL, L1TD1, CFD, SLC6A8, NPR3, COXFA4L2, ACD, TOX3, ATP8B1, ITGBL1, CRYAB, POLR2I, CACNA2D2,
ACTC1, SERPINB5, MYH11, OLFM1, BHMT2, SNX7, BCAT1, NEDD9, IL17B, MFAP2, BHLHE41, AGTR1, TNNC1, TNFAIP6, TWIST1, PTN, POLG2, PDXDC1, VCAM1, PPFIA1, MPPED2, ANKRD11, HPGD, CDIPT, POSTN,
CCN2, PLEKHM1, RARRES2, LAMP3, CPT1A, SFTPB, CLIC5, CNOT7, SDC1, CBX1, GAS2, ANOS1, MFAP4, TGFBR3, PMP22, ADGRG2, VPS37B, GPC4, RET, PTH2R, MFAP5, FUT1, SCRG1, CRK, EIF2S3,
MTUS1, IL11RA, TSPAN12, EDNRB, DKFZP586I1420, COPA, RSL1D1, TFAP2A, CAV1, ITPRID2, WBP4, PCOLCE2, COX7A1, MYH3, NAA15, SPP1, NQO2, OXTR, TPD52, HMGN5, POLR3E, EXOSC10, ASS1, DKK2, CRIP2,
MGRN1, PODXL, LOX, UBE2G2, ADH1B, NECTIN3, DIS3, ZNF562, MCOLN1, IMPA2, DEXI, DCLK1, STK10, SCAF11, BMP2, TENT5A, LYPD3, SFTPD, TRPA1, DST, PDE2A, MID1, PPL, PPP1R14B, MPHOSPH8,
SPTBN1, AOC3, FAM193A, PLAAT3, FRZB, SCRIB, MTRR, LEPROTL1, ABCG1, SLC29A1, DFFA, TIMP4, FBP1, AUTS2, KRT14, PHF11, MSX1, HACL2, COL11A1, SRGN, ZNF160, NFE2L1, PTK6, KCNE4, MET,
GALNT6, ABLIM1, TMEM131, MSN, TRIM36, CSRP2, NRN1, TENT4A, KCNS3, DNASE1L3, CDH5, PFAS, PNN, SLC20A1, U2AF2, PDGFRL, FBLN5, POLR2D, IGFBP6, FABP1, ABCC1, ZNF638, LRP5, MCAM, SLC39A8,
MAEA, ZNF544, TCTA, RPL23AP32, ZNF224, C8orf33, RPL10, STIP1, UAP1L1, AURKB, FSTL1, NAV2, C1QB, PRDX2, LRP4, SLC25A1, BFAR, PLA2G4C, POGLUT2, NNMT, RUNX1T1, SERPINE2, POLR2J, TSLIG3A, RBPMS

Gene set: ROPN1
rhophilin associated tail protein 1.  (NCBI Entrez Gene Database, 54763)
Link: https://ncbi.nlm.nih.gov/gene/54763
